# Verapamil-108 mg/kg in Water-Rat-Heart-3d

Organism: Rattus norvegicus
Source: Enrichr library DrugMatrix
Set type: genes differentially expressed in rat or human cells and tissues after a compound
Resource: https://ntp.niehs.nih.gov/drugmatrix/

Up-regulated or higher (301):
Abcb6, Acaa2, Acat1, Acta1, Actn2, Adora3, Adsl, Afg3l2, Auh, Ak3, Akr1a1, Akr1b1, Alas1, Aldh6a1, Alkbh3, Ankrd10, Ankrd13c, Anxa1, Anxa5, Arhgap21, Arid2, Arl2bp, Arl6ip5, Arl8b, Arrdc2,
Asb8, Atp1b1, Atp5f1c, Atp5mc1, Atp5mf, Atp5pb, Atp5po, Bag3, Bpgm, Btbd10, Bzw2, C10h17orf58, C1qbp, C20h6orf136, Cabcoco1, Casq1, Casq2, Cav1, Cav3, Ccdc141, Ccnt2, Cd63, Cdipt, Cdv3l1, Cebpd,
Cert1, Chchd3, Cidea, Cipc, Cltc, Cmbl, Cnot10, Col6a3, Cops4, Coq3, Coq5, Cox10, Cpt1b, Cpt2, Cryab, Cs, Csrp3, Ctnnal1, Ctsh, Dab2ip, Decr1, Dennd5a, Depp1, Diaph1, Dlat,
Dnaaf9, Dnlz, Dsp, Dstn, Dusp11, Dyrk2, Ece1, Eci3, Efnb3, Efr3a, Eif3h, Eif4a1, Eif4g2, Enc1, Enpp2, Ergic1, Esd, Exosc4, Ezr, Fahd2a, Fbxw5, Fgf9, Fh, Fitm1, Fmc1,
Fn3k, Fth1, Fundc1, Gclm, Glod5, Golm1, Gpcpd1, Gspt1, Gypc, Hadh, Hdip1, Herpud1, HIAT1, Hip1, Hk1, Hmga2, Hmgn1, Hmgn3, Hnrnpk, Hnrnpm, Hprt1, Hspa8, Hspb6, Hspb7, Hspe1,
Htra3, Idh3a, Ifngr1, Inpp5a, Irak1, Irf2bpl, Isca1, Ivns1abp, Jam2, Kank1, Kat2b, Kdelr1, Kdelr2, Kgd4, Khdc4, Klhl41, Ldaf1, Ldb3, Ldhal1, Ldhb, Lhfpl6, Lmcd1, LOC100125365, LOC100910558, Lrpprc,
Ltap1, Luc7l2, Lypla1, Marchf6, Mdh1, Mdh2, Mfn2, Mgp, Micos10, Mlip, Mrpl11, Mrpl17, Mrpl32, Mrps30, Msl3, Mtus1, Mtx2, Mxd4, Myh9, Ndufa10l1, Ndufa5, Ndufv2, Nek7, Nek9, Nfib,
Nit2, Nme2, Nomo1, Npm1, Nptn, Nr0b2, Nt5e, Obscn, Osbpl9, Oxa1l, Pacsin2, Pcca, Pccb, Pdcd6, Pdlim1, Pdp1, Per1, Pfdn2, Pgam1, Phyhip, Pitrm1, Plaat3, Plpbp, Pnrc2, Polr3a,
Popdc2, Ppfibp1, Ppif, Ppp1cb, Prdx1, Prkar1a, Prodh1, Psma5, Psmc1, Psmd2, Psme1, Psme2, Ptcd3, Rack1, Raly, Rapgef5, Rbpms, Rec114, Resf1, Rhoa, Rnasek, Rpl10, Rpl10a, Rpl12, Rpl23,
Rpl32, Rpl35a, Rpl39, Rps17, Rps19, Rps20, Rps3a, Rps5, Rps6, Rps7-ps20, Rpsa, Rreb1, Rsl1d1, Rtl8a, Rtn4, Schip1, Scn7a, Sdcbp, Sdf4, Serbp1, Sesn1, Sh3bgr, Slc12a7, Slc25a3, Slc25a4,
Slc4a1ap, Slu7, Smarcd3, Snrnp27, Snrpel1, Son, Sorbs1, Spag9, Sparcl1, Srsf5, Stard7, Stn1, Stt3b, Tagln2, Tarbp2, Tbce, Tceal9, Tcp1, Tcp11l2, Tfam, Tfrc, Tgoln2, Timm10, Tmed2, Tmed9,
Tmem134, Tmem65, Tnni3k, Tns1, Tob2, Trak1, Trappc13, Trim72, Tsen34, Tspan3, Ttc13, Tubb4b, Txlnb, Ube2j2, Uqcrc2, Uqcrh, Urod, Use1, Usp14, Vdac2, Vegfa, Wbp1l, Wdr13, Wdr83os, Ybx3,
Ywhah

Down-regulated or lower (299):
Abtb2, Acads, Acta2, Adam10, Agl, Aifm1, Akt1, Alb, Alpk3, Amfr, Anapc11, Anapc5, Aoc3, Apoe, Apoo, Araf, Asic3, Atad3a, Atp5f1a, Atp5f1d, Atp5mc2, Atp5mc3, Atp6v0b, Atp6v1c1, Atrx,
Babam2, Banf1, Bckdk, Bmal1, Brd2, Bsg, Btf3, Btg2, C17h6orf62-ps1, C18h18orf32, Ca14, Canx, Card19, Cavin1, Cavin2, Ccnd2, Ccng1, Ccni, Cd1d1, Cd36, Cdc42, Cdkn1a, Chst10, Churc1, Ciao2b,
Ciapin1, Cisd1, Ckm, Clcn1, Clic2, Clic5, Clu, Cnot2, Coa5, Col4a1, Cops9, Copz1, Coq10a, Cox14, Cox17, Cox7a2l, Cox7b, Cox8b, Cpd, Cpne3, Crat, Csde1, Ctdsp1, Cxxc5, Dcn,
Dctn5, Ddit4l, Ddx6, Dlc1, Dmac1, Dnajb9, Dram2, Dus1l, Dusp2, Echs1, Eef1b2, Eef2, Egln1, Eif5, Faap24, Fabp4, Fads3, Fbxo9, Fcf1, Fermt2, Fhl1, Fhl2, Fos, Furin, G0s2,
Gbe1, Gja1, Gnb1, Gpc1, Gpx3, Guk1, Hadhb, Hbs1l, Hcfc1r1, Hhatl, Hibadh, Higd2a, Hopx, Hrc, Hspa5, Ibsp, Id3, Idh3g, Igfbp5, Immt, Iqsec2, Isg20l1, Ivd, Kansl2, Kcnk3,
Kiaa1191, Pnp, Kmt2b, Lage3, Lamtor1, Lamtor4, Laptm4b, Ldha, Ldhd, Lman1, Lmod2, LOC685548, LOC690109, Ltbp4, Macrod1, Maf1, Mag, Manf, Mbd3, Mcee, Mgat3, Mpc1, Mrfap1, Mrpl15, Mrpl41,
Mrpl45, Mrps16, Mrps24, Mrps5, Mybpc3, Mylk3, Napa, Ncln, Ndufaf8, Ndufb10, Ndufb11, Ndufb5, Ndufb8, Ndufs6, Ndufs7, Nexn, Nipsnap1, Nlgn2, Nptxr, Nrep, Nudt4, Otud4, Pabir1, Pacc1, Pacsin3,
Papss1, Pde4dip, Pdk1, Pdk2, Pdk4, Pdlim3, Pecr, Penk, Perp, Pgap6, Pgk1, Pgrmc2, Phpt1, Pkig, Pklr, Pkp2, Pla2g5, Plec, Plk2, Pln, Plpp3, Plxnd1, Pmm2, Pmpca, Pmvk,
Pnrc1, Pole4, Polr2i, Ppa1, Ppp1cc, Ppp1r18, Ppp1r9b, Ppp2cb, Prdx2, Prpf6, Prph, Psmd4, Ptpa, Ptpn11, Pts, Puf60, Rab11b, Rai14, Ramp2, Rangrf, Rarres2, Rbbp7, Rbpms2, Rere, Rgs5,
Rhot1, Rnf114, Rnpep, Rpl29, Rpl6, Rpp14, Rps11, Rrp7a, RT1-Da, S100a1, Samm50, Scp2, Sdhb, Sdhd, Selenop, Selenow, Serf2, Sert1, Shisa5, Slc38a2, Slc6a18, Sln, Smad5, Smpd1, Snw1,
Sod1, Sorbs2, Sox18, Sparc, Spink8, St3gal6, Stmn1, Suclg1, Dst, Sumo3, Sypl1, Tacr1, Taldo1, Thada, Timm17a, Timm21, Timm8a1, Tjp1, Tmcc2, Tmem147, Tmem256, Tmem38a, Tmem82, Tmpo, Tmt1a,
Tnni3, Tpm1, Tpm4, Triobp, Ttn, Tuba1b, Tubb5, Txn1, Txnip, U2surp-ps1, Ube2b, Ube2f, Ucp2, Ugp2, Vdac3, Vegfb, Vps25, Wls, Ybx1, Ypel3, Ywhag, Zeb1, Zfand6, Zfp36l1
